Organism: Homo sapiens
Source: Harmonizome dataset Tahoe Therapeutics Tahoe 100M Perturbation Atlas
Set type: drug perturbation
Association: gene-drug perturbation associations by differential expression of gene following drug perturbation
Measurement: gene expression by RNA-seq

Increased expression (100):
LDHA, DSCAM, IGFBP3, MYH9, RBM39, EEF2, CRIM1, HNRNPU, RPL3, MACF1, CEP250, CPNE1, CANX, APLP2, HNRNPA2B1, SPTAN1, WAC, KANSL1, TPX2, GOLGA4, HSP90AB1, SET, FLNA, PALM2AKAP2, NAP1L1,
FMNL2, MCL1, AFF4, TBL1XR1, HDLBP, GLS2, EIF1, BASP1, HNRNPH1, ITCH, NAV2, GIGYF2, RPL4, PTMA, RPL13A, HNRNPA1, NPM1, FNIP1, PABPC1, YWHAE, PEAK1, PCBP2, ITGB1, SETD5, SPAG9,
XRN2, PPP1R15A, ECT2, MSN, SQSTM1, RPL18A, CAPRIN2, MATR3, SPTBN1, ANKRD11, BIRC3, TPM4, SOD2, SRRM2, POLR2A, DYNC1H1, ACTN1, PDE4D, FLNB, TRIO, ERC1, ANKRD36C, MTREX, RPL23, SDC4,
NAMPT, ERRFI1, MRE11, MPRIP, CENPF, SREK1, GOLGA3, RBM27, SATB2, NUFIP2, OSMR, SUPT6H, SRP54, AARS1, FXR1, PICALM, NPTN, TCP1, UBR5, TOP2B, DNAJC5, UBR4, LRPPRC, RAB3GAP1, ABL1

Decreased expression (100):
GAPDH, TMSB10, TPT1, POTEF, MT2A, DPYD, PFN1, RORA, HMGA2, ZBTB20, FNDC3B, HSP90AA1, TM4SF1, RTN4, CALM1, TPI1, PNRC1, ANGPTL4, ZFHX3, ERO1A, ZMYND8, SVIL, HLA-B, NALCN, IFIT2,
YWHAB, CDK6, TMBIM6, DDX60, HMGA1, TMEM123, ERC2, S100A6, NPEPPS, RAI14, KCNMA1, EXOC4, N4BP2L2, PDS5A, JMJD1C, MAPKAP1, CD55, TUBA1B, SNX14, ZNF83, FBXL17, NF1, RPS24, ACTG1, RPS19,
ZC3H6, STARD4, FMN1, NUCKS1, B2M, UBE2E2, FTL, S100A9, ATG12, EFNA5, SUPT3H, DEK, CDK19, IER3, NLK, PLOD2, FNDC3A, LOC112694756, RPL35A, IRF2BP2, TIMP1, PRKCI, IFIH1, APOLD1, PRH1,
ITGA2, SCAMP1, RSAD2, AK1, GLCCI1, RPL38, DNAJC1, SERPINE2, SASH1, RPS13, PERP, PAN3, DENND4C, GPC6, IQCJ-SCHIP1, PCNX2, MBD5, ENO1, COXFA4, HSPB1, FMR1, CBL, ISG15, ZCRB1, NME2

Gene set: Dihydroartemisinin_SW 1271
Dihydroartemisinin perturbation in SW 1271 cell line (Tahoe Therapeutics)
